Organism: Homo sapiens
Source: Enrichr library LINCS L1000 Chem Pert
Set type: genes differentially expressed after treatment with a drug or compound
Resource: https://clue.io/

Up-regulated or higher (82):
LASP1 ZMYM2 PCGF2 CCL18 MCOLN1 ACSF2 SCGB2A2 ARID1A MPPED2 NCOR2 KDM4B TGM2 MGP GABBR2 CHGB CEACAM6 XYLT1 PIP4K2B KRT7 CYFIP2 AIM2 MERTK ACSL1 SCARB1 TSKU
MFGE8 TRIP6 DCLK1 IGLV1-40 COL4A2 BHMT2 FHL2 HPGD DEPP1 EMX2 TGFBR3 MMP11 SCGB1D2 PDLIM5 RHOA NEDD9 H1-2 MTUS1 IL17RB GLUL PSMB3 INHBB RPS4Y1 NREP FZD2
PSMD3 GALNT1 CCL4 MAST4 AQP3 SPINK2 SERPINA3 SMPDL3A EMP1 CYB5A TNFSF10 MED24 SELENOP KRT6B QDPR SLC39A6 C1QTNF3 CTSH MED1 TMEM176B CEACAM1 TRAPPC6A GNB5 S100A4 CRIM1
MGLL MMP7 HMG20B GSTA4 ADA NEFM GRIA2

Down-regulated or lower (72):
- ADH1C (alcohol dehydrogenase 1C (class I), gamma polypeptide)
- ATP10B (ATPase phospholipid transporting 10B (putative))
- BST2 (bone marrow stromal cell antigen 2)
- C6orf62 (chromosome 6 open reading frame 62)
- CA2 (carbonic anhydrase 2)
- CCNE2 (cyclin E2)
- CD1E (CD1e molecule)
- CD36 (CD36 molecule (CD36 blood group))
- CHST15 (carbohydrate sulfotransferase 15)
- CLC (Charcot-Leyden crystal galectin)
- CLEC7A (C-type lectin domain containing 7A)
- CYCS (cytochrome c, somatic)
- DKK3 (dickkopf Wnt signaling pathway inhibitor 3)
- DMTF1 (cyclin D binding myb like transcription factor 1)
- DNAJC15 (DnaJ heat shock protein family (Hsp40) member C15)
- EIF5 (eukaryotic translation initiation factor 5)
- EIF5A (eukaryotic translation initiation factor 5A)
- EVI2A (ecotropic viral integration site 2A)
- FBXO21 (F-box protein 21)
- FHL1 (four and a half LIM domains 1)
- FLRT2 (fibronectin leucine rich transmembrane protein 2)
- FN1 (fibronectin 1)
- FOXF1 (forkhead box F1)
- G0S2 (G0/G1 switch 2)
- GLIPR1 (GLI pathogenesis related 1)
- GOLGA8B (golgin A8 family member B)
- GPX2 (glutathione peroxidase 2)
- GPX3 (glutathione peroxidase 3)
- HAL (histidine ammonia-lyase)
- HAT1 (histone acetyltransferase 1)
- HOXC10 (homeobox C10)
- HSPA1A (heat shock protein family A (Hsp70) member 1A)
- HSPH1 (heat shock protein family H (Hsp110) member 1)
- ID1 (inhibitor of DNA binding 1)
- IL7R (interleukin 7 receptor)
- LYPD1 (LY6/PLAUR domain containing 1)
- LYZ (lysozyme)
- MINDY1 (MINDY lysine 48 deubiquitinase 1)
- MSLN (mesothelin)
- MT1F (metallothionein 1F)
- MYBL1 (MYB proto-oncogene like 1)
- NKTR (natural killer cell triggering receptor)
- NLGN4X (neuroligin 4 X-linked)
- NQO1 (NAD(P)H quinone dehydrogenase 1)
- ODC1 (ornithine decarboxylase 1)
- PBX3 (PBX homeobox 3)
- PDE4C (phosphodiesterase 4C)
- PDE8A (phosphodiesterase 8A)
- PENK (proenkephalin)
- PRG2 (proteoglycan 2, pro eosinophil major basic protein)
- PRKCI (protein kinase C iota)
- PSD3 (pleckstrin and Sec7 domain containing 3)
- PSENEN (presenilin enhancer, gamma-secretase subunit)
- RSRP1 (arginine and serine rich protein 1)
- SCG5 (secretogranin V)
- SEMA3C (semaphorin 3C)
- SHB (SH2 domain containing adaptor protein B)
- SLC25A14 (solute carrier family 25 member 14)
- SLC7A11 (solute carrier family 7 member 11)
- SLC7A5 (solute carrier family 7 member 5)
- SLCO3A1 (solute carrier organic anion transporter family member 3A1)
- SOCS2 (suppressor of cytokine signaling 2)
- SRSF7 (serine and arginine rich splicing factor 7)
- SUCO (SUN domain containing ossification factor)
- TAGLN2 (transgelin 2)
- TCTN1 (tectonic family member 1)
- TM9SF3 (transmembrane 9 superfamily member 3)
- TOB1 (transducer of ERBB2, 1)
- TOMM34 (translocase of outer mitochondrial membrane 34)
- TSPAN8 (tetraspanin 8)
- VEGFA (vascular endothelial growth factor A)
- WASHC5 (WASH complex subunit 5)

Gene set: LJP007 MCF7 24H-idelalisib-10
